Organism: Homo sapiens
Source: Harmonizome dataset Carcinogenome Chemical Perturbation Carcinogenicity Signatures
Set type: small molecule perturbation
Association: gene-small molecule perturbation associations by differential expression of gene following small molecule perturbation
Measurement: gene expression by L1000 assay

Increased expression (45):
- PNKP (polynucleotide kinase 3'-phosphatase)
- RPP38 (ribonuclease P/MRP subunit p38)
- CBR3 (carbonyl reductase 3)
- PRR15L (proline rich 15 like)
- STK10 (serine/threonine kinase 10)
- STIMATE (STIM activating enhancer)
- E2F2 (E2F transcription factor 2)
- UBQLN2 (ubiquilin 2)
- INPP4B (inositol polyphosphate-4-phosphatase type II B)
- CARMIL1 (capping protein regulator and myosin 1 linker 1)
- HOXA10 (homeobox A10)
- ANO1 (anoctamin 1)
- IDE (insulin degrading enzyme)
- PFKL (phosphofructokinase, liver type)
- LCN2 (lipocalin 2)
- CCL2 (C-C motif chemokine ligand 2)
- ABHD4 (abhydrolase domain containing 4, N-acyl phospholipase B)
- STXBP2 (syntaxin binding protein 2)
- IKZF1 (IKAROS family zinc finger 1)
- GSTZ1 (glutathione S-transferase zeta 1)
- IKBKE (inhibitor of nuclear factor kappa B kinase subunit epsilon)
- SRC (SRC proto-oncogene, non-receptor tyrosine kinase)
- NUDT9 (nudix hydrolase 9)
- SMARCD2 (SWI/SNF related BAF chromatin remodeling complex subunit D2)
- MAMLD1 (mastermind like domain containing 1)
- NFATC4 (nuclear factor of activated T cells 4)
- HOXC11 (homeobox C11)
- SLC37A4 (solute carrier family 37 member 4)
- DCUN1D4 (defective in cullin neddylation 1 domain containing 4)
- CHEK2 (checkpoint kinase 2)
- TIMM22 (translocase of inner mitochondrial membrane 22)
- NLRP2B (NLR family pyrin domain containing 2B)
- SLC35A3 (solute carrier family 35 member A3)
- PARK7 (Parkinsonism associated deglycase)
- PRB4 (proline rich protein BstNI subfamily 4)
- TNFRSF8 (TNF receptor superfamily member 8)
- SLC38A4 (solute carrier family 38 member 4)
- RPLP0 (ribosomal protein lateral stalk subunit P0)
- TROAP (trophinin associated protein)
- ATP5IF1 (ATP synthase inhibitory factor subunit 1)
- KLHL9 (kelch like family member 9)
- MOSPD2 (motile sperm domain containing 2)
- JTB (jumping translocation breakpoint)
- RPS27L (ribosomal protein S27 like)
- TRAM2 (translocation associated membrane protein 2)

Decreased expression (29):
- CNDP2 (carnosine dipeptidase 2)
- TARBP1 (tRNA guanosine 2 -O-methyltransferase TARBP1)
- LDHD (lactate dehydrogenase D)
- SLC7A5 (solute carrier family 7 member 5)
- IARS2 (isoleucyl-tRNA synthetase 2, mitochondrial)
- TRIB3 (tribbles pseudokinase 3)
- ADI1 (acireductone dioxygenase 1)
- TUBB6 (tubulin beta 6 class V)
- CDC20 (cell division cycle 20)
- IDH1 (isocitrate dehydrogenase (NADP(+)) 1)
- MAPK13 (mitogen-activated protein kinase 13)
- HMGCS1 (3-hydroxy-3-methylglutaryl-CoA synthase 1)
- CSK (C-terminal Src kinase)
- OXA1L (OXA1L mitochondrial inner membrane insertase)
- RAI14 (retinoic acid induced 14)
- TLCD3A (TLC domain containing 3A)
- PKIG (cAMP-dependent protein kinase inhibitor gamma)
- ERC2 (ELKS/RAB6-interacting/CAST family member 2)
- RRP12 (ribosomal RNA processing 12 homolog)
- ILK (integrin linked kinase)
- TXNDC9 (thioredoxin domain containing 9)
- ACLY (ATP citrate lyase)
- EPS8L2 (EPS8 signaling adaptor L2)
- GET1 (guided entry of tail-anchored proteins factor 1)
- ESYT1 (extended synaptotagmin 1)
- ACADM (acyl-CoA dehydrogenase medium chain)
- CCL3L3 (C-C motif chemokine ligand 3 like 3)
- HMOX1 (heme oxygenase 1)
- PGM1 (phosphoglucomutase 1)

Set: CRCGN009_HEPG2_24H:D22
tris(1-chloro-2-propanyl) phosphate 5.0 um perturbation at 24 h in HEPG2 (Carcinogenome)
